Gene set: BRD-K93788137_PF-431396_HA1E_24_h_3.33_um
Species: Homo sapiens
Database: Harmonizome dataset LINCS L1000 CMAP Signatures of Differentially Expressed Genes for Small Molecules
Set type: small molecule perturbation
Association: gene-small molecule associations by differential expression of gene following small molecule perturbation
Measurement: gene expression by L1000 assay

Increased expression (61):
- ADIRF (adipogenesis regulatory factor)
- CDKN1B (cyclin dependent kinase inhibitor 1B)
- SOX4 (SRY-box transcription factor 4)
- FHL1 (four and a half LIM domains 1)
- PERP (p53 apoptosis effector related to PMP22)
- ATP1B3 (ATPase Na+/K+ transporting subunit beta 3)
- GPNMB (glycoprotein nmb)
- AKR1C2 (aldo-keto reductase family 1 member C2)
- CD9 (CD9 molecule)
- AKR1C3 (aldo-keto reductase family 1 member C3)
- IRAG2 (inositol 1,4,5-triphosphate receptor associated 2)
- PSAP (prosaposin)
- S100P (S100 calcium binding protein P)
- ENPP2 (ectonucleotide pyrophosphatase/phosphodiesterase 2)
- PRKACB (protein kinase cAMP-activated catalytic subunit beta)
- ZNF292 (zinc finger protein 292)
- SLC5A3 (solute carrier family 5 member 3)
- H2AC6 (H2A clustered histone 6)
- CAT (catalase)
- H2BC5 (H2B clustered histone 5)
- FABP4 (fatty acid binding protein 4)
- AZGP1 (alpha-2-glycoprotein 1, zinc-binding)
- TFF1 (trefoil factor 1)
- AKR1C1 (aldo-keto reductase family 1 member C1)
- RTN2 (reticulon 2)
- ENO1 (enolase 1)
- PSCA (prostate stem cell antigen)
- IVNS1ABP (influenza virus NS1A binding protein)
- ATP9A (ATPase phospholipid transporting 9A)
- XIST (X inactive specific transcript)
- SLC38A2 (solute carrier family 38 member 2)
- CCNG2 (cyclin G2)
- PLIN2 (perilipin 2)
- H2BC12 (H2B clustered histone 12)
- PLCB1 (phospholipase C beta 1)
- VAT1 (vesicle amine transport 1)
- NDRG1 (N-myc downstream regulated 1)
- GDI2 (GDP dissociation inhibitor 2)
- H2BC12L (H2B clustered histone 12 like)
- SLC39A6 (solute carrier family 39 member 6)
- MYOF (myoferlin)
- TACSTD2 (tumor associated calcium signal transducer 2)
- H1-2 (H1.2 linker histone, cluster member)
- GPER1 (G protein-coupled estrogen receptor 1)
- RAB31 (RAB31, member RAS oncogene family)
- PPL (periplakin)
- SCGB2A2 (secretoglobin family 2A member 2)
- CD24 (CD24 molecule)
- NTRK2 (neurotrophic receptor tyrosine kinase 2)
- DAB2 (DAB adaptor protein 2)
- 1060P11.3
- VDAC1 (voltage dependent anion channel 1)
- EGFR (epidermal growth factor receptor)
- TXNIP (thioredoxin interacting protein)
- ADGRG1 (adhesion G protein-coupled receptor G1)
- SLC38A1 (solute carrier family 38 member 1)
- TIMP2 (TIMP metallopeptidase inhibitor 2)
- DCN (decorin)
- CDKN2A (cyclin dependent kinase inhibitor 2A)
- LAMA4 (laminin subunit alpha 4)
- DPP4 (dipeptidyl peptidase 4)

Decreased expression (47):
- BACE2 (beta-secretase 2)
- CD44 (CD44 molecule (IN blood group))
- CEACAM6 (CEA cell adhesion molecule 6)
- CNN3 (calponin 3)
- CX3CR1 (C-X3-C motif chemokine receptor 1)
- CXCL8 (C-X-C motif chemokine ligand 8)
- CYP51A1 (cytochrome P450 family 51 subfamily A member 1)
- DDX3Y (DEAD-box helicase 3 Y-linked)
- DHCR24 (24-dehydrocholesterol reductase)
- DKK1 (dickkopf Wnt signaling pathway inhibitor 1)
- DUSP6 (dual specificity phosphatase 6)
- EIF1AY (eukaryotic translation initiation factor 1A Y-linked)
- ELOVL5 (ELOVL fatty acid elongase 5)
- F3 (coagulation factor III, tissue factor)
- FABP7 (fatty acid binding protein 7)
- FADS1 (fatty acid desaturase 1)
- FCGR1BP (Fc gamma receptor Ib, pseudogene)
- FOSL1 (FOS like 1, AP-1 transcription factor subunit)
- GAL (galanin and GMAP prepropeptide)
- HES1 (hes family bHLH transcription factor 1)
- HMGCS1 (3-hydroxy-3-methylglutaryl-CoA synthase 1)
- IGFBP3 (insulin like growth factor binding protein 3)
- IL6 (interleukin 6)
- INSIG1 (insulin induced gene 1)
- KDM5D (lysine demethylase 5D)
- LDLR (low density lipoprotein receptor)
- LIMCH1 (LIM and calponin homology domains 1)
- LMCD1 (LIM and cysteine rich domains 1)
- MOK (MOK protein kinase)
- MSMO1 (methylsterol monooxygenase 1)
- NEFL (neurofilament light chain)
- NIBAN1 (niban apoptosis regulator 1)
- PDE4B (phosphodiesterase 4B)
- PDLIM2 (PDZ and LIM domain 2)
- PIPOX (pipecolic acid and sarcosine oxidase)
- PNMA2 (PNMA family member 2)
- PTMA (prothymosin alpha)
- PYCR1 (pyrroline-5-carboxylate reductase 1)
- RBP1 (retinol binding protein 1)
- RPS4Y1 (ribosomal protein S4 Y-linked 1)
- SLC37A4 (solute carrier family 37 member 4)
- SQLE (squalene epoxidase)
- TFAP2B (transcription factor AP-2 beta)
- TFRC (transferrin receptor)
- THBS1 (thrombospondin 1)
- TIAM1 (TIAM Rac1 associated GEF 1)
- TNC (tenascin C)
